CPC011 VCAP 24H-bifonazole-10.0
Homo sapiens, Enrichr library LINCS L1000 Chem Pert

Set type: genes differentially expressed after treatment with a drug or compound
Resource: https://clue.io/

Up-regulated or higher (15):
- ALG12 (ALG12 alpha-1,6-mannosyltransferase)
- BEX4 (brain expressed X-linked 4)
- CDK1 (cyclin dependent kinase 1)
- CTSL (cathepsin L)
- FUBP1 (far upstream element binding protein 1)
- HNRNPA3 (heterogeneous nuclear ribonucleoprotein A3)
- IDUA (alpha-L-iduronidase)
- ORC1 (origin recognition complex subunit 1)
- PGAM1 (phosphoglycerate mutase 1)
- PTPRF (protein tyrosine phosphatase receptor type F)
- ST8SIA3 (ST8 alpha-N-acetyl-neuraminide alpha-2,8-sialyltransferase 3)
- TALDO1 (transaldolase 1)
- TBC1D1 (TBC1 domain family member 1)
- VIPAS39 (VPS33B interacting protein, apical-basolateral polarity regulator, spe-39 homolog)
- ZNF93 (zinc finger protein 93)

Down-regulated or lower (17):
- UBOX5 (U-box domain containing 5)
- GTF3A (general transcription factor IIIA)
- BATF (basic leucine zipper ATF-like transcription factor)
- CMAS (cytidine monophosphate N-acetylneuraminic acid synthetase)
- GNPAT (glyceronephosphate O-acyltransferase)
- RASGRF1 (Ras protein specific guanine nucleotide releasing factor 1)
- CUL9 (cullin 9)
- IKBKE (inhibitor of nuclear factor kappa B kinase subunit epsilon)
- NR3C1 (nuclear receptor subfamily 3 group C member 1)
- PKIG (cAMP-dependent protein kinase inhibitor gamma)
- CNPPD1 (cyclin Pas1/PHO80 domain containing 1)
- GATA3 (GATA binding protein 3)
- EPS8L1 (EPS8 signaling adaptor L1)
- ADAP1 (ArfGAP with dual PH domains 1)
- GZMB (granzyme B)
- MYO1F (myosin IF)
- BMP7 (bone morphogenetic protein 7)
